GSE94849 3 V 4 PINOMETOSTAT HUMAN
Homo sapiens, Enrichr library RummaGEO DrugPerturbations 2025

Study: GSE94849
Set type: genes differentially expressed after treatment with a drug or compound
Resource: https://rummageo.com/

Up-regulated or higher (789):
MSH2, RAG2, ZFP36L1, HAUS6, BCAR3, TTC38, ATP5MG, EEF1B2, EFNA4, TCF12, RANBP6, FOXO1, PLCH1, HJURP, UBA2, SCML4, ORC3, PIK3R3, SYF2, POLD3, PCMTD2, MTCL1, SIDT1, ELOF1, TROAP,
IFT46, ZNF836, HAPSTR1, RHOH, MACC1, RBFA, H2AC21, CHI3L2, RFK, PGM2L1, CTC1, UTS2, SPAG6, MEAF6, TMEM243, LIN9, PCDHB11, CDKN2A, HOXA9, BPTF, ZNF92, CRIM1, DIPK1A, TRIM38, ZNF730,
ASCC1, ZNF346, HOXA10, MSL3B, GPSM2, ZNF880, HADH, OAS3, GIT2, CHURC1, COX15, PPCDC, PSMG2, TES, CDC7, MSMO1, KAT2B, DDX47, PPP3CC, MARS1, CD72, MGAT5B, NUP88, CENPN, ADAM23,
RRAGA, ZNF569, L3MBTL4, SP3, CEP78, TM7SF3, ZNF136, TP53BP1, SNRPN, LIG4, STYK1, SCLT1, CGNL1, RBMX2, ERBIN, NUF2, HMGCL, ZNF550, SSBP2, IRF2, ERGIC1, HLA-DRB3, CD59, ZNF625, GNE,
PDE4DIP, AMMECR1, CARD16, ATAD2, STMN1, HSD17B7, RSPRY1, FBXO21, GUCY1B1, NAE1, ZNF493, MCUB, PAWR, TSPAN13, LSM8, ZBTB14, CLEC4A, ABI1, IL12RB2, CPEB2, CKS2, DOCK10, SLC4A7, STT3B, PMS1,
SPG11, RCSD1, ESYT2, ARHGEF7, SHQ1, BACH2, FUT8, CIPC, IFT52, KLHL9, WTAP, LARP7, ZNF718, SNX25, ARID5B, QRSL1, DOCK8, KIF15, KANSL1, ZNF107, TRAPPC8, PFKM, BCAP29, GINS3, NCAPG,
FANCD2, MGAT4A, MEF2C, MYO6, DSN1, ARGLU1, ARPP21, NAA40, CENPH, STK17B, R3HCC1L, KIAA0586, ANXA2R, CEP135, PHC1, ARHGEF12, HAUS4, RBL1, CBR3, AMZ2, DTD1, UTRN, CALM2, ZFP37, KCNA3,
ZNF548, SESN3, DUT, MRPS18C, LPIN1, ZNF253, CENPQ, PDE4D, PARP1, SKIC3, PSRC1, KATNAL1, PLXNC1, GRAMD1C, RALGPS2, KIAA0040, ZNF226, TRARG1, E2F8, ZNF90, FAM111B, POLR3GL, XPO1, ZNF100, FNDC3A,
TLR7, SRPK2, MTPN, CDC40, PHF11, DZIP3, ACKR4, KLHL14, BRCA1, RPS12, ZNF267, STAT2, MMP12, H3C7, CAAP1, HLA-DQB2, E2F2, UBE2Q2, KATNA1, DENND2D, SLF2, ZNF608, PSMB8, SLAIN1, KIF27,
ZEB1, SMARCE1, ZNF268, MLH1, PXK, USP25, DNA2, RNASEH2B, RPL10A, TRAF3IP3, STIL, NUSAP1, TOP2A, FYCO1, YPEL1, C9orf40, TMEM38A, TIA1, RBBP8, HYCC1, DUSP16, NEU3, ARL11, SNX5, ZNF559,
NDUFA9, APOLD1, WASHC4, ZFP14, HIVEP2, PLCXD2, THAP5, ZNF45, ISCA1, PCLAF, MDM2, SEPTIN7, NDUFB3, LPAR5, GPATCH11, LY9, APOBEC3D, NDUFA5, FAM111A, IDI1, ZNF91, DPEP2, CCDC141, TMEM131L, PALS2,
H4C15, GDNF, TTF1, IL7R, AURKB, FAM3C, GPR65, THBS4, IFT70A, RASGRP1, ZNF717, SLC44A2, TLE4, HDAC9, IL9R, FRMD4B, GLDC, RTKN2, BCAS4, MAP3K1, NHSL1, MASTL, GPR18, SENP6, PHGDH,
PRKD3, RBMX, RRM2B, IRF1, PRPS1L1, ZHX2, LAMP5, CEP97, VAV3, CHEK1, HSF2, HMMR, TLR10, SLC18B1, HLA-DOA, P2RY10, PSIP1, CCDC121, IRAK4, ZNF184, ITPR2, MND1, DCAF16, ELL3, PPP2R3C,
PTAR1, NEIL1, DDX39B, OMA1, ZCCHC7, CA5B, IFRD1, ZNF141, RBM5, BUB1, PSAT1, PHLPP1, ING3, RHOBTB3, NPAT, RECQL, IARS1, LARS1, DPH5, HPS4, STK17A, NUB1, TAF12, POLH, ORC5,
SOX4, TMEM107, DGKD, FOCAD, RYBP, RIC1, IFT56, LDHD, WDR54, NOG, TUNAR, POLA1, TTC39C, KIFC1, NT5E, CZIB, CEP57, GEMIN2, ESPL1, PCDH9, CEP44, ARHGAP21, CENPF, MEF2A, MPP3,
TMEM263, FDX1, BUB3, MBNL3, UBASH3B, CCDC136, DENND5A, TMEM106C, SPNS1, PTK2, ZDHHC14, SYVN1, ZNF638, CEBPZOS, APCDD1, FAABTP, TTC3, SLC7A3, TSEN15, H1-3, ACOT13, YEATS4, SCN3A, PHLDB2, STIM2,
IKZF2, ZNF800, JAML, C1GALT1, FAM110C, IRAK1BP1, ZNF33B, CREB3L4, BTG3, KLRK1, SP140, ABCB4, GLRX, PRKRA, ZNF227, TGFBR2, KIF18A, CRLF3, PTTG1, TAPT1, DTX3L, SARNP, CDK2, MTUS2, RIMKLB,
NGLY1, ZNF528, PRKCH, ZNF211, CD79B, ALDH9A1, ATP8A1, RFESD, PTPRD, ATRNL1, HLA-DQA1, TMEM268, DGKH, TSC22D3, ESCO2, YPEL2, HENMT1, STAG2, CDHR3, APOL3, RPS6, CLEC2D, GLRX2, SESTD1, SMYD2,
SENP1, RCBTB2, NUP205, RBM6, MPZL1, KIF23, SNX22, ZNF607, KCNH8, PIGU, CCNG2, ASPM, UBA6, EXOSC8, PAXIP1, CDKN1B, PCDH10, JAK3, EMG1, IPO5, ADAM19, FBXL5, BPNT1, CHST15, CAMK2D,
KCNK10, FAIM, ZNF85, EXOSC3, PDE7A, GNG7, BRD7, PLAA, SUPT3H, WDR76, SRSF10, MALT1, CENPL, ZIK1, JMJD1C, PLEKHO1, BTN3A2, H2BC3, GCSAM, SGMS1, SNAPC3, NLGN4X, GSDME, TCF7L2, NEK2,
DAAM1, HINT1, DMAC1, TTC28, CEP192, KIF20A, PMP22, MPP7, CARNMT1, ASXL1, SLAMF1, BARD1, BANK1, ZNF680, MYO18A, HMGB1, KLRC4-KLRK1, PARP15, TADA1, STK38, CYFIP2, PSMB9, IFIT5, TOMM5, GPRIN1,
ING1, PRDX1, MELK, CD96, FKBP15, BUB1B, EIF2AK3, CEMIP2, ZNF441, TRPT1, KDM7A, POT1, ZNF480, TAF1B, FAM234B, ZNF101, RUNX2, ATG12, INTS7, TNFSF8, GPD2, STK39, ASNS, PSD3, FCRL1,
COL19A1, TNPO3, RUBCNL, ATL1, BTN2A2, SLF1, NRIP1, CD38, PTPN14, TSC22D1, TRAK2, ZNF724, GART, EBF1, HNRNPA1, KIF20B, C3orf52, ZNF367, ZNF273, FGD5, SNX9, RRM2, PARP14, PDZD11, EXOC4,
GMNN, NFYB, RIOX2, KIF14, SNTB2, ZNF84, PHTF1, CD48, HOXA5, ASTN1, ADSL, CASP4, STAMBPL1, DNAJB6, PPIL3, SLC38A1, SMC5, TP53, RAB3IP, ADD3, PMEPA1, HAUS1, KNL1, MOB3C, ZNF486,
UBE3C, NSMCE4A, H2BC11, USP6NL, ZNF669, MAGOHB, MTAP, ZNF506, SPRED1, ERAP2, ZNF277, NCAPD2, RPSA2, HLA-DMB, ZNF43, WASF1, HIF1A, MAP2K6, PIBF1, CD22, MTMR10, ZMYND8, IRAG2, ZNF256, SRBD1,
FAM76B, CDKN2D, SHANK1, EZH2, AKR1A1, BTBD1, TMEM218, SGO1, BCAT1, CRYBG3, NHEJ1, KCNJ2, RAD51AP1, SEMA4D, EPB41L2, TRPM7, HID1, BRD8, CIP2A, MSI2, TMEM135, DGKA, ZNF260, CD19, CLEC17A,
PPM1K, NCAPH, SYNGAP1, H2BC4, TAF9B, TPD52, RCBTB1, KDM4C, WDHD1, ABHD17B, MTOR, XBP1, HMCES, CHML, DSCC1, EXO1, TRIM22, PIK3C2B, ABCF2, MEIS1, KRTAP11-1, PUM3, GNPAT, PIP5K1B, COG5,
SEPTIN2, BPGM, PRMT3, SPRY1, BLNK, LIX1L, COQ10A, C14orf132, MYBL1, NR1D2, CRTAC1, ENPP1, C12orf57, CCN2, TRAF5, C12orf75, SYNJ2BP, RFX5, FCRLA, SNAPC1, STRBP, GOLGA8N, TIFA, AMOT, GNAZ,
ABCB7, GSTK1, MYO10, DCK, FANCI, IFI16, TPP2, RIPOR2, CDCA7, C1orf74, FERRY3, SLC43A1, TRIM69, GCH1, ZNF69, ZDBF2, DYNC2I1, MEGF11, C21orf91, SMIM14, DLGAP5, PER3, MARCHF7, GRK3, OSER1,
ZNF708, EFNB2, AKR1B1, MSH6, TGDS, ETS1, RORA, HMHB1, SRSF3, CAMSAP2, ZNF737, GINS2, TXNDC16, IFIT2, VPS13A, RACGAP1, PRKCE, ABHD3, LRR1, PPARA, CHRNB1, MPHOSPH9, PAN3, SMAP1, OAS2,
MZB1, FLT1, AKAP12, ZNF813, MAD2L1, PARP9, PCGF5, MYEF2, IRF4, SLC25A21, TOP2B, MYH10, WLS, NBPF15, EIPR1, KIFBP, DYNLT2B, SETDB2, PMPCB, AASS, TRAF4, TBL1XR1, BCL7A, TMEM209, RUMY2,
ARHGAP42, CENPE, TBC1D31, PNPLA8, ATM, CEP152, BTN3A3, ELOVL6, HHIP, KCNMB4, VAT1L, SMARCA2, SLFN5, SLC39A8

Down-regulated or lower (355):
NXF3, NCR3LG1, NR2F2, NUDT19, ST3GAL6, STEAP3, HIVEP1, PRSS12, PSTPIP2, SLC22A15, TNXB, SEPTIN3, POM121, CD1E, SLC37A2, TET2, PAQR5, ST14, UNC5C, MS4A14, PRKCD, ITSN1, STING1, OLIG1, ATF7IP2,
XPO4, HHLA2, RIN3, C11orf21, TANC2, HOXD13, MS4A4A, MARCHF6, BAMBI, IGF1R, SLC36A4, SFMBT2, CYBRD1, RECK, SLC8B1, PLAGL1, EPN2, PIK3CB, PRDM8, ZFP57, ITGA7, MFSD1, P2RY2, AKT3, LRMDA,
YOD1, CYP7B1, ITGAX, RAB11FIP1, SLC24A3, FBLN1, TBC1D12, NADK2, BARX1, MYCBP2, BMX, CMIP, PBDC1, SLC2A5, BIVM, MAGI3, BIN2, OSBPL1A, MTX3, RASGRP3, FCGR2C, LINC02798, STEAP1, B4GALNT1, PLXNA1,
IGF2BP1, TRPM4, POU2F2, IL18R1, MARCO, KCNMA1, TNS3, CCDC169, PYGL, IL6ST, FNDC10, KCNK6, FERMT1, TNN, CARD6, IL31RA, BHLHE40, SMYD3, INPP4B, TRERF1, RALGAPA1, SERTM2, HGSNAT, IRS2, ADAM28,
ANTXR2, NAIP, PRKCZ, ITPRIPL2, FAR2, CCND2, CXCL3, CD244, PLXND1, RUSC2, CROT, ANXA8L1, HMGA2, FUT4, RORB, TFDP2, CEP72, PXDN, CCL1, FYB1, SLC66A1, CLTCL1, TRPS1, VEGFA, SLC22A4,
FOS, GNG4, JDP2, LLGL1, MRC2, ADGRL2, FHDC1, SNX27, HDAC4, ALKBH3, SERPINB8, ZEB2, PARVB, HS6ST2, SOX13, ST8SIA6, ALX1, YTHDC2, FOXP2, DMXL2, SALL4, GGT7, DDX60L, NABP1, FRY,
FJX1, ALS2, PHACTR3, TAF4B, PPP2R3A, ATP6V0A1, RBP4, ZNF445, ARHGAP26, KBTBD11, WWP1, GPM6B, HIVEP3, TMTC2, DYNLT5, UGT2B28, CRYZL2P-SEC16B, ATP2C1, LYST, KIT, CXCL1, SEPTIN5, FNDC3B, GSAP, AMPD3,
RASSF4, SPECC1, POM121C, TUFT1, DLX5, ZNF516, SMIM44, ANGPT1, FOXA1, GRK1, RTL8C, KCNC4, CPM, NIBAN1, ANKH, WASF3, MGAM2, DLG5, PLEK, GK5, RASAL2, IGF2BP2, PARP8, RBM47, ZNF544,
TNIK, PRRG4, EVI5, ACD, FOSL2, GPR35, THEM4, CDRT4, DHX57, SLCO4C1, TGM3, OCRL, SRPX, ITGAV, PRSS21, UGT2B11, PIK3R6, TENM3, CLEC12B, MCTP2, RAB27A, AKR1E2, BDKRB2, SMPDL3A, SCO2,
ACVR1C, LONRF3, RAVER2, SATB2, NFAT5, DACH1, CTNND1, MTARC1, NBPF14, RREB1, KL, LRP12, LCP2, ATP8B4, TRPC1, SERPINB6, ZNF367, VSIR, PLAC8, NOTCH2NLB, RALGAPA2, DST, TRIQK, TSPAN2, CISH,
COL4A5, BRPF3, LRRK2, FAM20C, ADCY9, ADPRH, LPCAT2, JMY, PLCB2, FZD6, CD36, CSF3R, RYK, ADGRA2, NHSL2, CD163L1, OTULINL, PCNX2, SERPINE2, EXPH5, STXBP5L, ATP13A3, FBXL20, EPHA1, IQSEC3,
ST3GAL4, TBC1D2B, SIGLEC14, ASAP1, RAB44, KLF11, LRP3, NCALD, FAM135B, CACNA2D4, RUNX1, PPFIBP2, AHNAK2, KLF4, CCPG1, PLAG1, GPC5, THBS1, ATP10A, LANCL3, PCNX1, PEX5L, DRAM1, IL1RAP, RIBC2,
MAF, PCCA, WDFY3, PTPMT1, ONECUT2, GPR85, B3GNT8, ENTPD1, RNASE1, PRKCSH, HEYL, PLEKHA8, MAST4, PRAM1, IGF2BP3, SH3BP2, SULF2, TRAF3, FRRS1, ALOX5, GRAMD1B, OAF, ADGRG5, DOCK4, ASCL2,
CTBP2, KCNN2, FCN1, EBF4, HNMT, CD300LF, FGD4, TMEM94, DZIP1L, SLC25A37, KITLG, VPS37A, GOLGA8M, FA2H, MXD1, RNASET2, TMEM170B, AOAH, ITPRID2, DOCK5, IRAK3, PTPN12, TXNRD3, SLC2A10, B3GALNT1,
CLDN12, TNFAIP2, SPART, MLLT3, AFDN
